Organism: Homo sapiens
Source: Enrichr library LINCS L1000 Chem Pert
Set type: genes differentially expressed after treatment with a drug or compound
Resource: https://clue.io/

Up-regulated or higher (90):
- ABCF2 (ATP binding cassette subfamily F member 2)
- ACO2 (aconitase 2)
- ADCY2 (adenylate cyclase 2)
- ADH5 (alcohol dehydrogenase 5 (class III), chi polypeptide)
- AKT1 (AKT serine/threonine kinase 1)
- AP3D1 (adaptor related protein complex 3 subunit delta 1)
- AP3S2 (adaptor related protein complex 3 subunit sigma 2)
- APBA1 (amyloid beta precursor protein binding family A member 1)
- APC2 (APC regulator of Wnt signaling pathway 2)
- APOE (apolipoprotein E)
- APOOL (apolipoprotein O like)
- ARFGEF1 (ARF guanine nucleotide exchange factor 1)
- ARL6IP4 (ARF like GTPase 6 interacting protein 4)
- ATP1B1 (ATPase Na+/K+ transporting subunit beta 1)
- ATP5F1D (ATP synthase F1 subunit delta)
- BIRC2 (baculoviral IAP repeat containing 2)
- BMP7 (bone morphogenetic protein 7)
- BRD4 (bromodomain containing 4)
- CAPRIN1 (cell cycle associated protein 1)
- CCDC81 (coiled-coil domain containing 81)
- CCT8L2 (chaperonin containing TCP1 subunit 8 like 2)
- CCZ1 (CCZ1 vacuolar protein trafficking and biogenesis associated)
- CD300A (CD300a molecule)
- CD40 (CD40 molecule)
- CDKN2D (cyclin dependent kinase inhibitor 2D)
- CEP76 (centrosomal protein 76)
- CEP85 (centrosomal protein 85)
- CHRNA9 (cholinergic receptor nicotinic alpha 9 subunit)
- CHUK (component of inhibitor of nuclear factor kappa B kinase complex)
- CLBA1 (clathrin binding box of aftiphilin containing 1)
- CORIN (corin, serine peptidase)
- CPD (carboxypeptidase D)
- CYP2W1 (cytochrome P450 family 2 subfamily W member 1)
- CYP3A43 (cytochrome P450 family 3 subfamily A member 43)
- CYP51A1 (cytochrome P450 family 51 subfamily A member 1)
- DCAF11 (DDB1 and CUL4 associated factor 11)
- DDB2 (damage specific DNA binding protein 2)
- DDX18 (DEAD-box helicase 18)
- DIAPH2-AS1 (DIAPH2 antisense RNA 1)
- DNAH3 (dynein axonemal heavy chain 3)
- DRD1 (dopamine receptor D1)
- EDEM1 (ER degradation enhancing alpha-mannosidase like protein 1)
- EIF3M (eukaryotic translation initiation factor 3 subunit M)
- ELK1 (ETS transcription factor ELK1)
- EPS8L2 (EPS8 signaling adaptor L2)
- ERAL1 (Era like 12S mitochondrial rRNA chaperone 1)
- EYA2 (EYA transcriptional coactivator and phosphatase 2)
- FLJ42627 (uncharacterized LOC645644)
- FOXG1 (forkhead box G1)
- FSTL3 (follistatin like 3)
- FZD1 (frizzled class receptor 1)
- FZD9 (frizzled class receptor 9)
- GADD45B (growth arrest and DNA damage inducible beta)
- GHR (growth hormone receptor)
- GRN (granulin precursor)
- GTF2H3 (general transcription factor IIH subunit 3)
- GYPA (glycophorin A (MNS blood group))
- HBS1L (HBS1 like translational GTPase)
- HEATR1 (HEAT repeat containing 1)
- HS3ST3A1 (heparan sulfate-glucosamine 3-sulfotransferase 3A1)
- IDH2 (isocitrate dehydrogenase (NADP(+)) 2)
- IFT20 (intraflagellar transport 20)
- IKBKB (inhibitor of nuclear factor kappa B kinase subunit beta)
- IKBKE (inhibitor of nuclear factor kappa B kinase subunit epsilon)
- ITGA2 (integrin subunit alpha 2)
- JMJD7 (jumonji domain containing 7)
- KIR2DS5 (killer cell immunoglobulin like receptor, two Ig domains and short cytoplasmic tail 5)
- LMF2 (lipase maturation factor 2)
- LOC145678
- MAPKBP1 (mitogen-activated protein kinase binding protein 1)
- MAPRE3 (microtubule associated protein RP/EB family member 3)
- NKAPD1 (NKAP domain containing 1)
- NRG1 (neuregulin 1)
- NUP42 (nucleoporin 42)
- PAX4 (paired box 4)
- PLCE1 (phospholipase C epsilon 1)
- PLS1 (plastin 1)
- PPARG (peroxisome proliferator activated receptor gamma)
- PTGES (prostaglandin E synthase)
- PTK2B (protein tyrosine kinase 2 beta)
- RAB27A (RAB27A, member RAS oncogene family)
- RAP1GAP (RAP1 GTPase activating protein)
- RETREG2 (reticulophagy regulator family member 2)
- RFX5 (regulatory factor X5)
- STIMATE (STIM activating enhancer)
- TANK (TRAF family member associated NFKB activator)
- TCP11L1 (t-complex 11 like 1)
- WASHC3 (WASH complex subunit 3)
- ZNF148 (zinc finger protein 148)
- ZNF821 (zinc finger protein 821)

Down-regulated or lower (65):
ABCG1, AGRN, ALOX5AP, ANAPC5, ANGPT2, AOX1, AP1M2, ARHGDIB, ATP2B2, BAD, BEX4, BLOC1S1, BTBD7, CACNA1I, CCL5, CD163, CD24, CD4, CDK10, CFAP68, CHIC2, CLN3, CMPK1, COA1, CPNE3,
CPNE6, CTRB2, CUL4B, DAXX, DNMT1, EHMT1, EID1, EIF2B3, FERMT2, FUBP1, GYG2, HCN2, HESX1, HNRNPH2, HTR3A, IFI44L, IL1R1, INHBE, ITGB5, JAG1, KIAA0509, LDLRAP1, LPGAT1, MAP2K2, MELK,
NCR3, NR4A2, OPLAH, OR7A5, PGGT1B, PHC1, PIN1, PKLR, PLEKHH3, PWP1, SFRP1, SH3BP5, STAT5B, TMEM109, XBP1

Set: CPC006 NCIH2073 6H-arp 101-10.0
